# CPD002 MCF7 6H-vorinostat-10.0

Organism: Homo sapiens
Source: Enrichr library LINCS L1000 Chem Pert
Set type: genes differentially expressed after treatment with a drug or compound
Resource: https://clue.io/

Up-regulated or higher (49):
- GHR (growth hormone receptor)
- CAPN1 (calpain 1)
- POU3F2 (POU class 3 homeobox 2)
- GAPVD1 (GTPase activating protein and VPS9 domains 1)
- ERBB3 (erb-b2 receptor tyrosine kinase 3)
- DNAH3 (dynein axonemal heavy chain 3)
- COL1A1 (collagen type I alpha 1 chain)
- BMAL1 (basic helix-loop-helix ARNT like 1)
- CIB2 (calcium and integrin binding family member 2)
- STUM (stum, mechanosensory transduction mediator homolog)
- MAP3K4 (mitogen-activated protein kinase kinase kinase 4)
- CLEC4A (C-type lectin domain family 4 member A)
- NOTCH1 (notch receptor 1)
- ARHGAP28 (Rho GTPase activating protein 28)
- CA12 (carbonic anhydrase 12)
- RASA1 (RAS p21 protein activator 1)
- CFH (complement factor H)
- DST (dystonin)
- CCDC144A (coiled-coil domain containing 144A)
- NTRK2 (neurotrophic receptor tyrosine kinase 2)
- CACNA1F (calcium voltage-gated channel subunit alpha1 F)
- PRPF18 (pre-mRNA processing factor 18)
- AURKA (aurora kinase A)
- KCNA3 (potassium voltage-gated channel subfamily A member 3)
- DBH (dopamine beta-hydroxylase)
- OGDH (oxoglutarate dehydrogenase)
- ASMTL (acetylserotonin O-methyltransferase like)
- CALR (calreticulin)
- CHIC2 (cysteine rich hydrophobic domain 2)
- JMJD7 (jumonji domain containing 7)
- AASS (aminoadipate-semialdehyde synthase)
- DSG2 (desmoglein 2)
- TCP11L1 (t-complex 11 like 1)
- DUSP22 (dual specificity phosphatase 22)
- FLAD1 (flavin adenine dinucleotide synthetase 1)
- DICER1 (dicer 1, ribonuclease III)
- IL22RA1 (interleukin 22 receptor subunit alpha 1)
- DCTD (dCMP deaminase)
- CRH (corticotropin releasing hormone)
- EPS8L1 (EPS8 signaling adaptor L1)
- BBIP1 (BBSome interacting protein 1)
- TGFB2 (transforming growth factor beta 2)
- PTMA (prothymosin alpha)
- CDK16 (cyclin dependent kinase 16)
- POLR3G (RNA polymerase III subunit G)
- DNASE1L3 (deoxyribonuclease 1L3)
- PPP6R1 (protein phosphatase 6 regulatory subunit 1)
- CNTNAP2 (contactin associated protein 2)
- DCLK1 (doublecortin like kinase 1)

Down-regulated or lower (64):
JPT2 ELAVL1 H2AC16 PCM1 TUBB6 NUSAP1 ATP2A3 DBP OXA1L ARHGAP25 TRAPPC6A ARHGAP32 CASP1 ASGR1 TMEM258 CCHCR1 CDK5RAP3 HNRNPA3P1 ERAP1 ZNHIT2 ACTR2 BCR BABAM2 ADD3 C2CD2
ALDOC CYP1A1 BTK IFNGR1 CGA JMJD6 USP14 RFX5 SMNDC1 OR10J1 BECN1 AASDHPPT GPR161 METRN CD3G FAM171A1 TCERG1 DMAC2L ASMT FAM120A BLK DYRK1B MNAT1 CD4 AGK
BBS7 AKR1C1 CLINT1 B3GALT1 ATP9A ATP2A2 FBXO11 DAXX CROCC NOSIP CYP2A7P1 CSPG5 TMCO1 PHGDH
